Gene set: GENES_CORRELATED_WITH_MDM2_DEPENDENCY
Species: Homo sapiens
Database: MSigDB 2026.2.Hs, computational perturbation signatures
Description: Genes correlated with the sensitivity to CRISPR knockdown of gene MDM2. The procedure to generate this gene set is as follows: we began by generating a CRISPR sensitivity vector using the negative relative cell viability readouts from the DepMap CRISPR screen (release 25Q3, Broad Institute) for gene MDM2. We aligned this dependency data with DepMap global mRNA expression data (CCLE mRNA, release 25Q3), retaining only the 1,106 cell lines present in both datasets. The overlapping samples were randomly partitioned into a Training Set (66%) and a Test Set (34%). Using an information-theoretic association metric, we quantified the association between the CRISPR dependency target and the mRNA expression of every gene in the training set. This process ranked genes based on how closely their expression aligned with the specific gene MDM2 CRISPR dependency. Subsequently, we performed a gene set optimization procedure. Using varying numbers of the top-ranked genes we constructed candidate gene signatures. We then computed the association of their ssGSEA-derived enrichment scores against the CRISPR target, and identified the gene set size that maximized the association score in the training data. This procedure defined the final genetic perturbation-based gene set for gene MDM2. Finally, we validated the gene set against the target in the test set to ensure it exceeded a minimum association threshold (0.20).

Members (40):
- TNFRSF10B (TNF receptor superfamily member 10b)
- CDKN1A (cyclin dependent kinase inhibitor 1A)
- CHD9NB (CHD9 neighbor)
- RPS27L (ribosomal protein S27 like)
- GPR137B (G protein-coupled receptor 137B)
- RRM2B (ribonucleotide reductase regulatory TP53 inducible subunit M2B)
- CCNG1 (cyclin G1)
- ASTN2 (astrotactin 2)
- FDXR (ferredoxin reductase)
- SLC16A4 (solute carrier family 16 member 4)
- BLOC1S2 (biogenesis of lysosomal organelles complex 1 subunit 2)
- MDM2 (MDM2 proto-oncogene)
- PKD2 (polycystin 2, transient receptor potential cation channel)
- AEN (apoptosis enhancing nuclease)
- GDF15 (growth differentiation factor 15)
- DRAM1 (DNA damage regulated autophagy modulator 1)
- BAX (BCL2 associated X, apoptosis regulator)
- NEIL2 (nei like DNA glycosylase 2)
- XPC (XPC complex subunit, DNA damage recognition and repair factor)
- ACTA2 (actin alpha 2, smooth muscle)
- SPATA18 (spermatogenesis associated 18)
- TRIAP1 (TP53 regulated inhibitor of apoptosis 1)
- DDB2 (damage specific DNA binding protein 2)
- MUC19 (mucin 19, oligomeric (gene/pseudogene))
- EDA2R (ectodysplasin A2 receptor)
- BBC3 (BCL2 binding component 3)
- FAS (Fas cell surface death receptor)
- IKBIP (IKBKB interacting protein)
- CYFIP2 (cytoplasmic FMR1 interacting protein 2)
- DNAI3 (dynein axonemal intermediate chain 3)
- PPM1D (protein phosphatase, Mg2+/Mn2+ dependent 1D)
- TIGAR (TP53 induced glycolysis regulatory phosphatase)
- SESN1 (sestrin 1)
- VIM (vimentin)
- DCP1B (decapping mRNA 1B)
- PTCHD4 (patched domain containing 4)
- PHLDA3 (pleckstrin homology like domain family A member 3)
- APOBEC3H (apolipoprotein B mRNA editing enzyme catalytic subunit 3H)
- ZMAT3 (zinc finger matrin-type 3)
- RPL22L1 (ribosomal protein L22 like 1)
